A549 MESNA 10UM 24H
Homo sapiens, Enrichr library Sciplex Drug Perturbation Signatures 2025

Set type: genes differentially expressed after treatment with a drug or compound
Resource: https://jaspar.elixir.no/

Up-regulated or higher (499):
UQCR11, FGF13, CTCF, TNPO3, MRTFA, CPEB4, H3-3B, GPX2, RPS4X, ARHGAP21, RPL4, FAM13B, KIFBP, SPTLC2, FZD9, RDX, BAX, FUCA2, KRT81, KPNA2, UBE3D, TNPO1, LIMS1, HOMER2, AKR1C3,
NFIB, ATP5MC1, RBFOX3, UBE2H, OSBPL1A, WDR82, BRD1, PRKAA1, PKM, CAPZA1, CDC25C, TBC1D5, FOXM1, GPX1, TCP11L1, CD63, ALDH1A1, TRPC4AP, RBMS2, CTSD, PRKDC, MKI67, CDC42BPA, VPS72, SRPK2,
APLP2, ASPH, RNF217, LRP11, CDK12, COG7, AHNAK, OST4, SUMF2, SEC14L1, DHX29, RPL18, SLC38A1, PDPR, LGALS3, PHF19, RARS1, KIF18A, ETV6, FBL, CMTM4, KDM3B, ANKMY1, DDX23, AHCY,
PARD6B, KRT18, PPIB, EPB41L4A, ST8SIA4, SLC12A2, DENND5B, TAF3, EPB41L5, RPLP0, MACROH2A1, GOLM1, UBE2D3, TMBIM6, SLC39A6, HECTD1, S100A4, MYO1B, CKS2, BNIP2, RPS16, KRT8, SYT1, RALA, TBXAS1,
CEP95, EMP3, SLC7A5, CKAP4, FDPS, RPS21, NRCAM, AKR1B10, ARHGAP35, TUBA1B, PBX3, BIRC5, ALDH3A1, ILF3, ASTN2, SLC35D4, EPN2, NONO, PSMA3, SMYD3, THADA, SREBF1, ZNF282, EIF4G3, CD24,
MDH2, CAB39, MAN2A1, MAP1B, WDR35, SARAF, CERS4, NUCB1, SAMD5, SLC71A2, GTSE1, SLC6A6, MICU1, MARCHF6, IGFBP4, LARP4, MAP3K1, TMSB10, ST3GAL3, TOP2A, PIP4K2A, DDX17, NETO2, ELAVL1, RFX3,
PCBD1, RARS2, RPL34, PRPF40A, PAK4, PRKCA, S100A10, PHGDH, SAMD1, CELSR1, PBK, ATP2C1, BBX, MBD5, PCM1, AK8, STX8, IQGAP1, HMGB1, NR6A1, NOL10, TM9SF3, BLTP2, ZFP36L1, SYNE2,
SMCHD1, RBM41, RPSA, RAD18, RPLP1, YY1, WBP2, MKKS, MLEC, CHD3, RPL8, VPS13C, PPP4R3B, YWHAB, COX8A, NCAPG2, AKR1C2, CCDC14, ATP1B1, UBR5, TSC22D1, MMS22L, RPL10A, GAPDH, SET,
RNFT2, BAZ1B, APP, CNOT1, TRIOBP, M6PR, GTF2IRD1, TOMM40, EPN1, EZR, PRRC2C, SCARB1, RAB7A, UBB, POLR2L, ANAPC1, CCDC47, RNGTT, PPP1R21, RPS6, KPNB1, EMC3, DMXL1, NOVA1, POLDIP2,
DDB2, PIK3CB, DNPEP, PUF60, H2AZ1, RPN1, FLNB, BRAT1, PTPRK, AP2A1, STIM1, OLA1, AP1S3, ZNRF3, PPP2R5E, NUMA1, SPATS2, SLC25A15, FRK, VPS13D, SSNA1, ICE1, NUDT5, MCTS1, SLC4A2,
ITFG2, R3HDM1, PPARGC1A, PTPN11, RAPGEF1, XPO6, EIF4G1, UBE2O, ITGB1, RAD9A, AKR1C1, SERPINB1, UBL4A, TPI1, PABPC1, PA2G4, WDR37, ALDH3B1, TFAM, NUSAP1, TNS3, GYS1, FBXO36, RPS17, ROCK1,
ARK2N, SHKBP1, RPL36, SLK, SVIL, PTMA, FASN, POU2F1, SLC35F6, ARRDC1, SKI, RAD51B, CMC1, SANBR, PLEKHA6, HSD17B12, PARD3, ITPRID2, SYPL1, ARHGAP18, CCDC6, MSRB3, MRPS11, CEACAM6, HSP90AA1,
INTS1, MGST1, MAML3, ABLIM1, SLC30A1, CALM2, CD81, FGD4, PTPN9, REV3L, SLC35F3, TNFAIP8, MARK2, PRR11, CSNK1G1, ABHD12, PERP, STAT5B, FADS2, NHSL1, RPL12, COL27A1, DPP7, MPZ, DST,
RHOQ, NT5C3A, LONP2, PHF21A, PIBF1, CCAR1, EVL, HNRNPAB, SLC7A11, EPHX1, HMMR, GNE, UGDH, MRPS34, PRRC2B, AKAP10, TM4SF1, XRCC5, PDSS2, TMED3, SH3KBP1, BTN3A3, USP7, PSMD1, GNPDA1,
DENR, MCM10, TNKS2, RUVBL1, PHACTR4, TFDP2, CDK5RAP2, TUBB, CENPB, ZNF106, PLEC, DHCR7, RBM15, MDM2, PTMS, NDC1, CCNJL, NAA15, AKT3, IFT81, ZBTB38, EMP2, ESF1, H1-3, ATAD5,
METTL8, RNF10, CENPP, DAZAP1, CXXC1, PPM1B, PTBP1, PCNX4, GPATCH4, PPM1G, HIF1A, ITGB5, USP3, BICD1, CPPED1, RNF111, TCERG1, MRPL19, GCFC2, S100A6, ARID4B, MYL6, MINK1, FBXW11, MAP3K9,
UGGT2, RPS6KB1, ABTB3, PXDN, NQO1, MRC2, SPTBN1, OSBPL10, VOPP1, MCFD2, LURAP1L, CTSA, SLC20A1, SLC38A7, MRPS33, CDC42SE2, FOXN2, MAP2K6, LRP10, AP3B1, PSMC4, RBM47, CEP128, ENO1, HADHA,
SFPQ, PRKX, RPS29, KMT2A, MED12, NBEA, TMEM181, GPS2, LRRFIP1, RPL7, KIF2A, CAPNS1, NRG4, JADE2, ESCO1, CERS6, ARMC9, BPTF, AFG2A, RSRC1, YARS2, APRT, RILPL1, LDHA, SRSF3,
HACD3, SMG1, COL5A2, WWTR1, KIAA1671, MUSK, RTN3, CYP4F11, NEMF, ZMYND8, POTEF, MIDN, DSCAM, CPNE1, ANXA2, PPP1R3B, NAP1L1, YLPM1, VIM, TANGO6, KIF3B, CPLX2, LMAN2, CAVIN1, TBC1D22A,
COG5, TPT1, ATF7, ACACA, XPOT, DDRGK1, WDR70, VTI1A, PHB2, CTSB, NCAPH, SSR1, FTL, CAMSAP2, L2HGDH, SLC39A10, CCT7, XBP1, SQLE, FLNA, RPL31, NEDD4, SFMBT1, MISP

Down-regulated or lower (500):
MON2, ATXN3, RRBP1, YTHDC2, CRIM1, LARP1, MAP4K4, SEMA3C, NRG1, TXNDC11, RPS6KA3, AGR2, PCNX2, FAM20B, TCF7L2, PDE1C, TIMM23, AGO2, SPAG9, CA12, MYADM, ABI1, SLC45A4, IGFBP3, ABCC2,
CRK, PIGN, CDKAL1, DNAJC1, MEGF9, RBM3, MYO5C, CD55, NFKB1, LPP, ZNF638, ITCH, AGFG1, SETD5, ZBTB20, TP53, NFAT5, SCMH1, ZNF207, FN1, GLIS3, HECTD4, LMTK2, BMERB1, PHIP,
COMMD10, WWC1, CNNM2, FAM117B, SPG7, LIN52, CDK19, WWOX, ZNF407, ATP8B1, ITSN1, CEBPZ, USP53, PDLIM1, ZNF33A, LRRFIP2, ICE2, ENSA, RIMKLB, LMNA, URI1, RPS11, MAP4K3, PECR, SLC25A21,
PREPL, NSMCE2, NUP160, PAPPA, STRN3, LRPPRC, EEF1D, GPCPD1, TESC, ABCC3, UBE2D2, BIRC6, IGF2BP3, GNPTAB, UNK, ANKRD44, HNRNPC, OGA, CCSER2, DHX57, SCAF11, CEP126, MORF4L1, PCMTD1, NIPA1,
MYO1E, PPFIBP1, ATP2A2, MAPK6, AP1G1, AVPI1, SRP54, PLD5, PMEPA1, SCAI, BRD4, DIS3L, PDIA6, BBS9, PDE8A, CHD1, TRAPPC9, RNF121, TRA2A, SLC2A3, RARRES1, RPL15, CCT4, RNF216, NCOR1,
DCDC2, OSBP, DHRS3, NFATC2IP, MKLN1, PDE7B, ANKRD11, RHOA, ACTR2, FAM13A, BMPR1B, EML4, EIF2S2, ETF1, BRIP1, CRLF3, ASH1L, CLIP2, SUPT6H, UTRN, TOP2B, GPATCH8, DUSP5, QRICH1, ANXA4,
BAZ2B, AFTPH, MTCL1, NFE2L2, BTG1, VEZT, B4GALT1, ANKRD28, SLC23A1, AAK1, RHPN2, LUC7L3, RPS5, RPRD1B, ATG7, NECTIN2, ASXL1, CYP24A1, DDX46, PPP1R13B, WDR44, FOXN3, MLLT3, IRS2, AGO3,
PSD3, LGR4, TCP1, PDIA3, KPNA4, FOSL1, SENP6, TP63, CNTNAP3B, DARS1, KLF3, EPS8, ELF2, STARD7, WDFY2, MPRIP, SMC5, THSD7A, STT3B, AGAP1, ARMC1, TPR, PDXDC1, HSPA4, CSNK2A2,
CSGALNACT1, MBNL1, UBR4, GBE1, MAP3K20, RASA2, GULP1, NR4A2, RRAS2, PTCD3, ZDHHC17, ANK3, PLIN3, SIPA1L1, VGLL4, ACTG1, VCAN, ITGA2, TBC1D8, NUMB, STAT3, PCDHB16, RNF43, EIF4A1, ARHGEF28,
KRIT1, BTAF1, FHIT, SERINC5, SQSTM1, RPL19, TTC6, TLE1, RAP1GAP2, FBXW8, SLC22A3, POLG2, PTPRJ, PON2, RBM6, SIPA1L3, PCBP2, LPAR1, GOLGB1, PDE10A, TMEM165, MAP4, HNRNPU, CHST11, LGALS12,
ABCC4, BAIAP2L1, USP34, ATOSA, PKP4, ERBIN, HNRNPL, TLK1, STK24, PBX1, ABL2, TTC28, DAZAP2, MFF, FOSL2, SEPTIN11, YWHAZ, CACNA1D, SLC4A7, FTO, CMTM8, EVA1C, WNK1, CNTN1, WDR33,
TPM4, TXNRD1, EIF3A, PLAUR, CDK13, TMEM156, SHANK2, H2AZ2, GABRB3, TRAF3, ABR, ARFGEF2, ERC1, SCN8A, RNF4, GGNBP2, EWSR1, RSF1, PDE4D, ADAMTS10, RNF19A, ATXN2, ACYP2, MGAT5, MYO19,
PIK3C2A, NFATC3, CAPZB, PACS1, BNC2, COPB1, MTUS1, CORO2A, WRN, AKAP12, PTPRA, BLTP3B, HEATR5A, HOOK3, PHLPP1, CTPS2, CALM1, AOPEP, ANTXR1, BSG, UBE2K, SYNRG, SETD2, NDFIP1, TMEM192,
MED13L, TRIO, HM13, FA2H, TMEM123, ZNF609, CLIP4, CD44, DNMT3A, SHLD1, RASAL2, RBM23, ZFP36L2, EEA1, NF1, MCU, SAE1, KLHL20, NEDD9, DOCK5, NTRK3, SPPL2A, MAP3K14, FBXW7, MACF1,
ERRFI1, FCGBP, SNTB1, FDFT1, CP, FBXO11, LDHB, BRAF, PIAS1, SFXN5, RAB1A, FNBP4, PDSS1, ETNK1, PCED1B, TAOK3, SLC35D2, PATJ, GPBP1L1, GOSR1, GALNT15, AEBP2, RBM39, DGKD, SH3PXD2A,
MUC5B, SHTN1, ABHD17C, PHLPP2, CUX1, PRKCSH, PTGR1, PCCA, TXN2, MYO1D, ASAP1, LPGAT1, RCAN3, DSTN, TOP3A, GNB5, SPRED1, UBE2E2, ANKIB1, GNA12, RNASE3, CCNY, DIS3L2, DCAF6, SNAP25,
PDE7A, CHGB, ENTPD5, PTPRF, ACSL3, BDP1, DSG2, TPM3, TNRC6B, MUC5AC, EIF3L, CTBP2, USP9X, TBL1X, ZMYM2, VCP, GALNT10, ZSWIM6, LITAF, LLGL2, SP3, KLHL23, IMMP2L, PAPSS2, SMG6,
KMT5B, PAIP2, ST6GAL2, VAC14, BICC1, DNMBP, PLCH1, THSD4, YWHAE, TFPI, EXOC4, COP1, PRTG, CANX, CNKSR3, NFIA, DPYSL2, LMBR1, PTEN, PDK4, FILIP1, PICALM, FANCC, AVL9, LARGE1,
PLA2G4A, PHKB, MPG, LTBP1, NUDCD3, AKAP13, EXOC6, HSPA5, SRGAP1, CYSTM1, PLCB1, NLN, BASP1, NPAS2, SLC38A2, ENOSF1, CFH, TNRC18, DOP1B, EHBP1, SMAD2, NUCKS1, TUBA1C, NLK, ARPC5,
ANXA1, ATP2B1, AXL, SHQ1, FGD6, CELF1, TAOK1, ARIH1, FAM107B, FBXL17, CCT3, RAB10, BABAM2, SUCO, MLXIP, INO80, SMAD3, FOXP1, SMURF1, CREB1, VMP1, MTFMT, LIPH, TJP1, DAG1
